Organism: Homo sapiens
Source: BioGRID ORCS
Library: Human CRISPR Library v.1.1 (CRISPRn, knockout, Cas9)
Format: Pool, negative selection
Genes scored: 17995
Analysis: BAGEL
Hit criterion: Score.1 (Bayes Factor) > 0.0
Study: Behan FM (2019), PMID 30971826

Hits (1559):
RPL7A, NOP16, LSM3, MAK16, MED11, EEF1A1, CNOT3, ATP2A2, RTF2, RANGAP1, MYC, IGBP1, MED6, HSPD1, PRELID1, IARS1, INTS11, TYMS, DYNLRB1, RPL24, NEDD8, DDX56, LAS1L, ANAPC10, CCNK,
XRCC6, GINS4, PHB2, PUF60, HSPA9, TBC1D3F, POLR1F, RPS23, DTYMK, POLR2C, IMP4, GSPT1, SF3A3, RPS11, POLR2B, NOP58, FAU, PRPF31, GINS2, CENPM, ERCC3, CRNKL1, CIAO3, RCC1, VCP,
UBE2I, PPAN, RPS19, ORC6, LSM2, CDT1, RBMX, KIF23, MAD2L1, IMP3, KIN, CPSF3, ABCE1, ALG1L1P, RPS5, RPS16, YRDC, YARS1, UBL5, UBA52, TOP2A, THOC2, SRP54, SNRPG, SNRPF,
SNRPE, SNRPD3, SNRPA1, PRELID3B, RSL24D1, RPS8, RPS4X, RPS28, RPS20, RPS15A, RPS14, RPS12, RPLP1, RPL5, RPL37A, RPL36A, RPL32, RPL31, RPL27A, RPL26, RPL21, RPL19, RPL18A, RPL15, RPL13,
RGPD6, RBBP4, RAN, PSMA6, PRPF38A, PPWD1, POLR2A, POLD1, PLK1, NUBP1, NPIPA5, SNU13, NARS1, KIF11, HSPE1, HSPA8, H2BC15, H2BC7, FAM86B1, ESPL1, ERH, EIF3F, EIF3B, EIF1AX, DTL,
DHDDS, DARS1, CDK1, CDC27, BIRC5, BCL2L2-PABPN1, BANF1, AURKB, ATP6V0C, ALG2, SEC13, CSE1L, NXT1, SARS1, RPA3, RPS3, RPS15, PCNA, PAFAH1B1, ATP6V0D1, DAD1, PSMB3, PSMB6, POLR2D, QARS1,
RPS7, CTNNB1, DKC1, SPOUT1, RPP21, RPL34, RPS18, OSGEP, WDR74, SF3B6, SRP19, PMPCB, SRSF3, PSMA7, KAT8, XAB2, RPL8, PHB1, LTO1, SF3B3, RAD51C, LONP1, CENPA, SEC61A1, TONSL,
VPS28, ANAPC1, EFTUD2, DNAJC9, GTPBP4, SF1, MCM7, COPB1, NUTF2, POLR3B, LSM5, PPIL2, NAA50, ABCB7, NIP7, WEE1, CKAP5, RPS21, COPB2, WDR75, DYNC1I2, ARL2, H2BC3, CCT3, MARS1,
CENPK, TIMM13, EIF3A, GTF2E2, EEF2, ATP6V1A, CDC16, CCNA2, DHX9, PSMA3, RRM1, TTC27, EIF6, MCM2, RPL3, PSMA2, WDR33, EIF2B2, SF3B5, POLR3A, RRN3, POLA2, TANGO6, SEH1L, MAT2A,
SART3, SAE1, BRF2, NEDD1, VPS25, GMPPB, MED14, SOX2, NOP56, PSMA1, ECD, LSM7, SRBD1, SMU1, U2AF1, PSMD2, UBE2M, PSMC3, GUK1, ALDOA, RPS27A, H3C13, NIFK, IPO11, MED20,
POLR2F, EIF4A3, SNRPD1, AARS1, NSF, RAD51, ALG1, CDC7, SPC24, SPC25, HEATR1, TBL3, RBX1, PSMB5, SACM1L, TUBGCP4, RPL30, DBR1, GINS1, RPL17, UFD1, RACK1, TICRR, KIF18A, CDK9,
ABT1, RPL6, PPP1R15B, RPL23, PLK4, TRMT112, NAT10, PRPF8, ELL, XRCC3, UTP4, PSMB4, MCM3AP, RPA2, UXT, CHMP6, RPSA, TAF6, EIF2B5, NCBP2, CIAO2B, DHX37, CTDP1, ACTR10, RPL36,
MED27, FGFR1, THOC5, MFAP1, MZT1, MED22, SNRNP25, TP53RK, WDR43, POP5, USP39, CHMP2A, DDX47, STX5, CCT8, PSMB2, PGAM4, AFG3L2, FARSB, GTF2B, LCE1E, RPLP2, NPLOC4, RCL1, RPL11,
WDHD1, DDX18, LSM4, UTP20, CFL1, GPN2, CHEK1, MED4, FBXW11, SRSF1, CARS1, TCP1, EIF3D, KPNB1, H3C14, CLP1, TPX2, NCAPG, POLR1B, ISCU, PABPN1, RSL1D1, CEP192, WDR77, RFC5,
IPO13, PRAMEF6, NFE2L2, CTCF, HJURP, HAUS4, SMC4, POP1, NUS1, POLR2G, TFIP11, SS18L2, HAUS1, ELOB, RPS13, ZNHIT2, SRSF7, TRIAP1, PRPF38B, TSR2, TOP3A, KARS1, TRAPPC3, TAF12, TUBG1,
PAK1IP1, CENPW, DDX21, CHCHD4, BCL2L1, MDN1, NUP88, HNRNPH1, RPLP0, NAPA, SMC1A, GOLGA6A, EXOSC3, GTF2E1, NUP133, COPS2, CDC20, SKP2, ATP6V1B2, GNB1L, TRNT1, POLD2, RRP9, EIF5A, SKP1,
PRIM1, ATP5MG, RPP38, METTL16, POLR2E, UTP25, EXOSC2, SNRNP27, SF3B2, EIF1, PNPT1, CDC23, LYRM4, RBBP6, ALYREF, SUPT6H, DDX54, SUPT5H, FNTB, PAM16, NOL6, NAA15, TMA7, PDCD7, EIF4G1,
GPKOW, TRAPPC8, SSU72, PSMC2, RABL2A, NAA38, RHEB, FIP1L1, AAMP, EPRS1, PSMG4, INTS9, DHX15, ATP5F1A, SNW1, PSMC6, CENPE, RRP12, EXOSC9, RFC2, TUBGCP6, SYMPK, EIF4A1, CDC45, USP5,
NRDE2, TRAPPC1, NSA2, TOP1, PDPK1, MCM5, NCAPH2, TUBGCP2, RPA1, CCNH, DDX39B, PRPF19, DUT, 729574, TUBGCP3, COPS6, ATL2, MPHOSPH10, RPL10A, SCFD1, EIF2B4, AQR, UPF2, WDR18, RPL23A,
HAUS6, MED31, MCM6, RPL12, BUD23, OGT, DDX20, PSMD3, XRN2, FDX2, RPL7, NOL7, GGTLC2, PWP2, DIMT1, RAMAC, SDHC, RPL18, PSMG3, PES1, CDC123, DHFR, WDR36, MED28, CHAF1B,
TSLIG1, TSR1, XRN1, RBM17, VCY, ERVW-1, TAF1, DDX49, ATR, ZPR1, GPX4, MYBBP1A, SPDL1, RPL7L1, MAD2L2, ZCCHC9, POP4, CSTF3, NUF2, NOB1, RBM14, ARIH1, EIF3CL, EIF3I, CPSF2,
POLR2I, KRR1, SLU7, CDC5L, SFPQ, RPL4, EXOSC6, DONSON, RIOK1, TUBA1B, HYPK, SDE2, PLGLB2, EIF2B3, GMPS, PCID2, H2AC14, WDR82, NCBP1, EIF2S3, PSMD12, NUP85, LARS1, RRM2, BRF1,
PPP1R12A, TAF10, COPA, DHX16, RUVBL2, NRF1, ERCC2, RASA4, PHAX, INCENP, YJU2, TBCD, NKAP, GRPEL1, DDX3X, BYSL, KLF4, UTP15, HNRNPK, RNF113A, PGD, CENPN, PSMA5, UTP11, GNL3,
RPS24, SLC35B1, WDR1, FARSA, RPL14, DDX10, TUT1, RABGGTB, TXNL4A, RPS9, NUDT21, YBX1, GARS1, CENPC, COPS5, DDB1, NAA20, SF3A2, RPL28, DNAJA3, RIOK2, TRAPPC2, NUDC, RAE1, CCT6A,
WDR3, EXOSC7, POLR2K, UBA1, UTP6, CDK11A, SMARCE1, DYNC1H1, RPF2, SNAPC2, PSMB7, TXNL4B, HAUS7, NOL9, CDIN1, CWC22, PRMT1, FCF1, FECH, TIMM9, DDOST, UTP18, ZNF407, AIFM1, NUP43,
THG1L, TIMELESS, BMPR1A, BCAS2, COPS8, CRLS1, ZNF574, SPCS3, TSG101, NUCLEOLIN, CCT2, GTF2A2, SNRPD2, EIF3C, CRCP, RBM25, DSCR4, HAUS8, EIF3G, RPS10, PLRG1, MTOR, AKIRIN2, HNRNPL, USPL1,
MIMS1, RBM22, UROD, BUB3, URI1, SF3B4, ELAC2, SRSF2, ANAPC4, RPL13A, SKA1, POLR2L, NOL10, RARS1, POLR1C, EIF3J, SNAPC3, ARMC7, RNPS1, POP7, RPS6, PRR13, ORC4, RUVBL1, NUBP2,
UPF1, PSMC1, INTS2, PDRG1, POLR3C, NUP214, U2AF2, MFN2, PTPMT1, TPR, ACTR2, GBF1, KRTAP5-10, EIF3M, VARS1, TELO2, ATP5F1D, RNMT, SNRPB, PNO1, POLE2, ELP4, EIF1AD, PSMD14, STX18,
PPP1CB, PKM, VDAC1, H2BC9, UBB, BRD4, ALG14, XRCC5, ALG11, WARS1, CCT7, CMPK1, GEMIN8, MED18, FBXO5, POLD3, SAMM50, AATF, SMARCA5, NOPCHAP1, GPN1, POTEJ, AK6, FDPS, RINT1,
RBBP8, TIMM10, TOMM40, ATP6V1E1, NUP160, BTAF1, TTI1, SNRNP70, TARS1, RNPC3, PNN, SF3A1, HAUS3, TRIM37, MEPCE, LTV1, SMARCB1, HARS1, RPN2, DEXI, GNAI1, SYF2, FAM32A, NOC2L, ATP6AP2,
SAP18, PSMD11, DCTN6, HTATSF1, GABPA, H2BC4, MASTL, CENPT, MAX, PMF1-BGLAP, WDR12, MYBL2, PFDN2, RMP64, ZNF705D, RPTOR, TOMM22, DBF4, MRPL34, ZBTB17, MCM4, NCAPG2, USP37, YAE1, RFC3,
WDR25, RPS2, UBR4, POLA1, POLR2M, MTBP, GEMIN6, SMG1, CUL3, TRAPPC11, ZNF335, COPE, VMA21, RBMXL1, MTRF1L, KRTAP9-6, GEMIN5, ANKLE2, NMD3, NVL, CFAP298, RPF1, CIAPIN1, IFITM3, PGAM1,
H2AC16, PPP1R7, SOD2, RFC4, PRMT5, SF3B1, SNAPC1, RPP14, UBA2, SMC2, NAPG, COPZ1, NOC4L, ANAPC2, SSRP1, EEF1B2, EXOSC4, SEC61G, BORA, SDAD1, DHX33, CENPL, PMF1, CRIPTO, CSNK2B,
SUPV3L1, DDX24, DDX27, SNAP23, DR1, NELFE, RPAP2, SRPRA, PSMD1, AFG2B, KIF14, TRRAP, TUBA1C, POLR3F, RBBP5, EXTL3, SNAPC4, SLC2A1, TRAPPC5, TOPBP1, DCTN5, NOP10, TNPO3, ARPC4, PPIAL4G,
CDC37, LETM1, CEBPZ, OIP5, CHAF1A, GOSR2, SSB, TTC1, IPO7, GINS3, GEMIN4, MED21, POLR3K, CLSPN, POLR3E, ATP1A1, MMS22L, CAPZB, LSM6, DHFR2, PSMA4, NCAPD3, DPAGT1, VCX2, AHCTF1,
NHP2, FNTA, MRPS21, ETF1, UQCRH, MIS18BP1, BAK1, HAUS5, YKT6, MRPS18A, DHX38, WNK1, RRP1, MCRS1, WBP1, CENPI, PCBP2, RFT1, NGDN, EIF5, NOM1, GTF2F1, PRPF6, TAF7, KRTAP5-6,
POLR2H, RRS1, MIS12, PSMD13, ELP1, ORC5, PPIL4, SGO1, TMEM183A, TFDP1, MVD, GTF3C1, PRPF40A, EXOSC5, SLC7A6OS, KRTAP5-11, COX17, TAF1B, PMPCA, TERF1, PTPN11, RBM19, NOP14, BMS1, RTN4IP1,
IDI1, NUFIP1, NUP155, LIN52, YY1, WDR70, DHX8, XRCC2, ARPP19, ISY1, GFER, HMGA1, PCF11, DSTN, TPI1, IGF1R, GTF3C2, AK4, MCM3, ATP5PB, ZNHIT6, RPL27, KRTAP21-1, FOXM1, U2SURP,
CDK7, CHCHD3, RNF103-CHMP3, CDAN1, PSMD7, KAT2A, ANAPC5, NFYC, TAGLN2, ELOC, NUDT4, GEMIN7, SKA3, PISD, TUBGCP5, ABHD17A, PRP4K, RACGAP1, PRC1, BUD31, WDR24, ISG20L2, EDC4, NELFCD, RPL38,
CHERP, TPRKB, ATP5PF, SON, CDCA8, GPS1, SRRT, CINP, MED9, ATP6V1D, RHOQ, RAD21, GPN3, UBE2V1, TTC4, ELP3, SLC25A38, UTP14A, SAP30BP, RAD51D, CIT, SRRM1, DMAP1, TUBB, RNGTT,
PELP1, URB1, SNAPC5, MED17, KANSL2, MED30, SRFBP1, POU3F2, ATP5F1C, VMP1, DNLZ, SMS, PPIA, NOP9, EIF2S1, ISY1-RAB43, NUMA1, DDX11, TRMT5, UBTF, GNL2, TTF2, RBM42, FCGR1BP, ORC1,
POTEM, RPS25, RASA4B, NCAPD2, RPAP1, NDUFB9, ATP6V1G1, RRP7A, ACIN1, NDUFAB1, DSN1, MCTS1, H2AJ, ETFRF1, COX7B, NUP50, KCMF1, H2AC15, HMGCR, SYNCRIP, MCMBP, BRIX1, USP17L5, CDK2, LDHA,
DHPS, EBNA1BP2, DCP2, PYURF, CDC6, PRAMEF5, MRTO4, TTK, ARCN1, GYPE, POLE, PRKRA, LCE1F, POT1, ATP6V0B, CDC42, ANAPC11, SPCS2, NDUFB3, GTF2IRD2B, CACTIN, DPH3, PTTG1, GTF2H4, NDC80,
RMP24, ESCO2, MAFG, CLNS1A, COPG1, TMA16, MED26, WDR5, RPL35, NDUFS7, NPAT, AFG2A, RPS19BP1, KRTAP9-4, VCF2, FCGR1A, NACA, NSL1, DDX52, GTF2H1, H2AC17, MBTD1, RPAP3, PRPF18, NOL11,
PTP4A1, NLE1, RPL22, PCBP1, IRS2, INTS7, AIRIM, RRP15, CDC73, BPTF, METTL14, LUC7L3, GRWD1, DNTTIP2, HAUS2, LSM11, LCE2A, DDX41, RPS29, BANP, MED12, CENPQ, SEM1, NDOR1, SGF29,
AP1G1, RPP30, OSBP, ALG13, CCT5, SKA2, NOL8, ELP5, H3-4, MCM10, DCTN2, IMPDH2, MRPS10, MBTPS1, BCLAF1, TBCA, GABARAP, CCDC59, BOP1, MPHOSPH6, LSM12, DDX51, PNKP, SMAD4, LSG1,
DNM1L, UBAP1, ZNG1C, ATP5F1B, CYCS, KRTAP4-11, PRB4, GAK, SUPT16H, AKTIP, POMP, PGK1, EIF5AL1, NDUFA13, SLC25A5, MED7, HMGB1, EIF2S2, UBE2S, TEDC1, SSX3, SENP6, RTTN, SNRNP35, MTREX,
RPL35A, KRTAP5-1, NDE1, THAP11, ATP5PD, ZC3H8, PSMD4, ESS2, PDE6G, DDX6, TLK2, ADAT3, RBM8A, UPK3BL1, BET1, RPL10, CMC1, CHMP3, PRAC1, VCX, EXOSC8, TXN, DGCR8, COPS4, CCDC174,
MOB4, RAC1, BNIP1, DDX59, LIMS3, PREB, DDX23, INTS4, NRBP1, MLST8, TIMM44, UQCRFS1, HMGCS1, C12orf75, NUP205, PABPC1, DNAJC17, ST3GAL1, VHL, NDUFB7, PPP1R2, OTOP1, SLC39A7, LGALS9, ZNF492,
FSAF1, TAF1C, MRPS28, ESF1, CTU1, SPRTN, ATRIP, NAA25, CCT4, NELFB, PIGY, SRP68, TIPIN, DCTN3, YTHDC1, ATP5PO, H2BC11, WTAP, ZNG1A, NDUFS2, HIGD2A, LCE1A, GGTLC1, GTF2H2, TTI2,
SPDYE1, PSMC4, SLBP, AP1S2, GAR1, OXA1L, SRSF6, RSPH10B2, ACTB, AHCYL1, STIL, VTI1B, EIF4E, TRIM49, SRPRB, GGPS1, PPP4R2, SIN3A, PPP1R8, BIRC6, ARPC3, DHX35, CENPO, ARL4A, NPM1,
ACVR1, URB2, TAF8, MIOS, AHCY, TSEN2, SPRR1B, KRTAP4-8, POM121C, SVBP, PIM1, INO80B, LCE2C, SRCAP, ACTG1, HK2, THAP1, NDUFC1, COX5B, UBA6, NUP62, NDUFA3, ADSL, RPP40, ZNF431,
E2F3, NUP93, TAF4, PSMG2, UBQLN4, RRP36, PDSS1, NUTM2F, CPSF1, VOPP1, GTF3C3, PSMD6, NOP53, RPE, INTS3, YJU2B, EWSR1, KRABD4, WDR59, NDUFA11, WDR48, DUXA, EIF4B, GEMIN2, MZT2A,
CUL2, VIRMA, PPP1R14B, RGPD2, DNAJC8, THOC1, TFRC, PYROXD1, GTF2A1, EXOC3, NCAPH, PPA1, CDC40, CRKL, MTPAP, PKMYT1, RBMX2, ZNF217, QRSL1, SLC39A10, RAPGEF1, FURIN, DRAP1, SNRPC, CCDC6,
SPRR2G, ARPC2, PTMS, SNRNP200, NHERF4, MPRIP, EGR2, CLTC, VEZF1, YWHAZ, ANLN, GCSH, UTP3, PHC1, COX7C, NAA10, KRTAP5-8, ATXN10, SLC20A1, CTPS1, DDX46, PDCD11, TUBG2, RABGGTA, PRAMEF22,
COX11, CHCHD2, VPS35, HCFC1, MTHFD1, RFPL2, SDHD, IGLON5, KRTAP10-9, TMX2, TIMCC, ELP2, SRP14, POTEI, SNF8, CELSR2, RPN1, LLPH, NFE2L3, THAP5, LRPPRC, COX6B1, SUGP1, ANKRD36, XAGE3,
NDUFS8, HSP90B1, MRPL17, TINF2, SYS1, CEND1, TMEM258, EXOC1, PTTG2, SLC9B1, ATP5MGL, POTED, LMNA, TBCC, NUP98, GPR37L1, PERP, COX20, ZNF706, MRPL24, CRCT1, MAPRE1, FKBP1A, LRIG1, ATP6V1H,
ZNF285, KLRC2, PIGC, PIK3CA, SMARCA4, B3GALNT1, NUP153, GJA1, RRAGA, MBTPS2, INTS8, TARDBP, CXXC1, NAE1, RANBP2, HIRA, SINHCAF, GSTA5, SHQ1, RBM28, YPEL5, PDCD6IP, HIKESHI, FBLIM1, CNOT7,
NDUFB4, ADHFE1, EP300, WAPL, STRADB, NOL12, NMT1, ARFRP1, TCOF1, CTAG1B, RHOF, SUCLA2, BMF, XPOT, ASCC3, ATP6V1F, H2AZ1, CEP85, SRP9, NDUFB1, GNL3L, NFYB, ZMAT5, MRPL50, ANP32B,
ULBP2, CIAO2A, SOFU1, TAF5L, BTF3, NFS1, AP2S1, PCM1, UBE2C, TEX10, TADA3, NUDCD3, LCE2D, MRPL10, UQCRC1, GPR61, CD3D, HSBP1, GRB2, TEDC2, LAMTOR3, POU5F1, PARL, FIBCD1, SSX4,
HNRNPC, PPCS, HMGB3, SHLD2, GOT2, WBP11, H2AC20, UBA3, CSTA, NELFA, ALG10B, ADSS2, IFNA21, RTCB, CCDC77, MYB, UTP23, UBAP2L, HYDIN, EAPP, SLC3A2, LSM14A, VPS26A, PSMB1, SEPHS2,
USP10, DAP3, GABPB1, PRPF3, BRI3, CD164, INTS1, HSD3B1, PPP1R11, IFNL2, CACYBP, ARHGAP21, NAA30, ATP6AP1, BRD7, ZNF207, CCDC144A, MYL12A, OGDH, BACC1, POLR1D, PSMD8, RAB1B, GOLT1B, TRMT6,
HPCAL1, TMEM242, TACC1, ZC3H18, OCM2, SPIC, RBM48, WDR55, CXCL2

Screen: Cell-essential genes in LK-2
Genes with a Scaled Bayesian Factor (BF) greater than 0 were identified as fitness genes (hits) for this cell line in this CRISPR screen. The modified BAGEL analysis computed gene-level BFs by the sgRNAs by averaging them instead of summing them. A 5% FDR threshold was used.
Cells: LK-2 (Lung Squamous Cell Carcinoma Cell Line)
Setup: Timecourse, 14 Days
Phenotype: cell proliferation
